Organism: Homo sapiens
Source: Harmonizome dataset Tahoe Therapeutics Tahoe 100M Perturbation Atlas
Set type: drug perturbation
Association: gene-drug perturbation associations by differential expression of gene following drug perturbation
Measurement: gene expression by RNA-seq

Increased expression (100):
SLC7A2, EFNA5, BACE2, LMO7, PDE4D, AGAP1, ESYT2, LIMCH1, IMMP2L, PSD3, SAMD4A, METTL15, PTPRM, SVIL, SEMA3C, NKD1, PM20D1, AK1, PDLIM5, TXNRD1, PRKCA, NAV2, JMJD1C, ERC1, ATP2C2,
FNIP1, MYOF, SEC31A, LOC112694756, BCL2L1, BNIP3, RASA2, AKAP13, ZNF638, MMAB, WDR7, RNF213, MACF1, PITPNC1, MAML3, IGF1R, ROBO2, EPS15, SMOC1, TAF15, YOD1, ABL2, SHB, SIPA1L1, PFKFB3,
STXBP5, PTPRK, SMAD2, ANKIB1, AGO3, ANTXR2, SUPT3H, UBE2O, RAD51B, SMYD3, SPTBN1, KDM4C, SMURF2, HECTD1, GLIS3, KATNBL1, RALGAPA1, DTNA, GALNT2, DSG2, CD44, ADAMTS6, CEP192, YTHDC1, DUSP16,
TAS2R14, RAB2A, DOCK1, TANC2, TBC1D22A, ZNF292, DCBLD2, MACC1, PLEKHA5, ANGPTL4, GPATCH8, GMDS, KIF13A, ZSWIM6, TBC1D8, LMTK2, CHD4, CCNY, PDE10A, RIGI, HNRNPU, TMF1, NUMB, SCFD1, DYM

Decreased expression (100):
FTL, GAPDH, IFIT2, HSP90B1, VIM, TAX1BP1, YWHAZ, PABPC1, TPT1, MDM2, RPS6, NAMPT, IFIT3, SRPK2, B4GALT5, S100A6, KRT17, CYP1B1, CTNNA1, HSP90AA1, GOLGA4, RAB1A, TMSB10, GRB10, HSP90AB1,
KMT2E, PKM, SERPINE1, ANXA1, KTN1, PTMA, RPS19, IGFBP3, CEACAM5, RPL23, MAP4K4, ACSL3, POTEF, RPL12, RBM39, DICER1, KPNB1, RPS24, PLAUR, FTH1, PGK1, KDM5B, S100A9, RAP1B, PICALM,
CCDC6, MEF2A, HSPA5, ANXA2, TXNIP, KMT2C, RPL35A, SSBP2, CEACAM6, MAP4K5, RSAD2, SLC38A1, PHF21A, KDM6A, ASPH, BTG1, PPP2R2A, TRA2A, LAMB3, YME1L1, SPAG9, EIF1, PRRC2C, SAR1A, SNX9,
PAFAH1B1, RPLP0, UBC, TPM4, UBR5, NCOA3, HIBADH, RPL31, USP9X, CCNL1, MAP1B, ATP1B1, MIS18BP1, AKAP9, H3-3B, PDS5B, RPLP2, IQGAP1, RPS13, GDF15, ERC2, HUWE1, RICTOR, LRRFIP1, UBA6

Set: Temsirolimus_NCI-H2122
Temsirolimus perturbation in NCI-H2122 cell line (Tahoe Therapeutics)
